# LJP005 HT29 24H-WH-4-025-1.11

Organism: Homo sapiens
Source: Enrichr library LINCS L1000 Chem Pert
Set type: genes differentially expressed after treatment with a drug or compound
Resource: https://clue.io/

Up-regulated or higher (113):
ANXA4, ARL6IP5, ASAH1, ATP9A, BASP1, BNIP3L, C1orf116, CALCOCO1, CD163, CDH17, CELF2, CERS6, CFB, CFTR, CLDN3, COLEC12, CRABP2, CTSH, CXADR, CXCL14, DDX17, DNAJB2, DUSP3, EFNA1, ERBB2,
ERBB3, F13A1, FAM13A, FCGBP, FOLR1, FOXO4, FUCA1, GLUL, HECA, HEPH, HERC6, HNMT, IFI27, IFI44, IFI44L, IFI6, IFIH1, IFIT1, IFIT3, ISG15, JUN, LDLR, LGALS3, LGALS3BP, LGMN,
MAF, MAOA, MATN2, MET, MINDY1, MSRB2, MTMR11, MUC13, MVP, MX1, MX2, MXI1, MYO6, NBR1, NUPR1, OAS1, ORAI3, OSBPL1A, P4HA2, PDLIM1, PIK3IP1, PLPPR4, PPL, PROM1, PRR15L,
PRSS23, PSMB8, PTPRF, PTPRK, PYCARD, RAB25, RAB4A, RARRES1, RFX5, RNF128, RSAD2, S100A11, S100A14, SELENBP1, SEMA3C, SERPINB1, SESN1, SH3BGRL, SLC44A4, SLC4A4, SOX4, SPINK1, SST, TMC5, TNFSF10,
TOX3, TPM1, TPP1, TPPP3, TRIB1, TRIM2, TSC22D3, TSPAN8, UQCRB, VAT1, VSIG4, WDTC1, WLS

Down-regulated or lower (86):
CXCL1, AKR1B1, MYLK, PPAT, PHLDA2, UPP1, GINS2, CDCA4, HSPA8, PARP2, MCM2, H2AX, EDEM1, MCM7, CDK1, DTL, DLK1, NOP56, SRGN, MCM5, NR3C1, FOSL1, DKK1, PNP, PCNA,
RFC3, RANBP1, CCNE1, PTS, HSPA6, COMP, NUP155, TYMS, SERPINE2, STAR, RRM2, CENPU, TFAM, TFAP2A, EZH2, PEG3, WARS1, DONSON, CXCR4, RPP40, AEBP1, DBF4, HPRT1, CTNNAL1, TRBC1,
DHRS2, SRM, SNRPB, CDC6, CHEK1, TIPIN, TMPO, ORC5, NME1, CHEK2, SLC7A5, GINS1, PAICS, BOP1, MCM10, NOLC1, RFC5, MCM6, MCM4, CCNA2, FEN1, NT5DC2, ODC1, PBK, CDC25A,
STC2, CXCL8, EIF5A, MCAM, PNO1, TMEM158, NPM3, MTCL1, MAD2L1, MELK, GCLM
